# mephenytoin-5801

Organism: Homo sapiens
Source: Harmonizome dataset CMAP Signatures of Differentially Expressed Genes for Small Molecules
Set type: small molecule perturbation
Association: gene-small molecule associations by differential expression of gene following small molecule perturbation
Measurement: gene expression by microarray

Increased expression (98):
ARTN, KRTAP9-9, NXPE4, RASAL2, CROCC, PLCH1, TLE1, TULP1, PHF3, PTPRR, CACNB1, NIPAL2, MAP7D3, INHBE, DUSP2, RANBP1, TMPRSS5, NAV3, SIGLEC6, DGKE, OR1E1, ADAMTS9, CASP10, GNA15, AASS,
KCNJ4, RAB11B, GFER, PWAR5, SLC16A5, RPL35A, SYNGR3, LBH, TUBB1, KCNB1, ZMIZ2, SPOCK2, TASL, SLC6A20, CEMP1, SRSF5, KCNJ3, PADI1, UTY, PAWR, KERA, ESS2, NR1I3, CRYBG2, CLEC11A,
IRX5, PLEKHS1, OBSCN, WNT16, STK11, ITGB3, DNAI4, PTGIS, TAS2R1, CHST5, DUOX2, PPARA, GRM1, BRINP2, CHRNA2, EFR3B, GPR85, SHISAL1, ELSPBP1, SAYSD1, ENOX1, BTG2, SLC17A7, IGF1R, PRKCB,
GSTT2, SLC7A2, FOXN3, PARP3, CPNE7, PRKACG, NFKBIL1, FRMD4B, CLDN17, RUNX1T1, KCNJ5, TSKS, LTK, CDH6, PLCL2, ICOSLG, SMAD6, N4BP1, GRM7, GAD2, VSNL1, LOX, IGLV3-19

Decreased expression (99):
- ZMAT5 (zinc finger matrin-type 5)
- ZFP30 (ZFP30 zinc finger protein)
- FKBP1B (FKBP prolyl isomerase 1B)
- FKBP10 (FKBP prolyl isomerase 10)
- LYL1 (LYL1 basic helix-loop-helix family member)
- LRP5L (LDL receptor related protein 5 like (pseudogene))
- H3C3 (H3 clustered histone 3)
- ARL15 (ARF like GTPase 15)
- PRR4 (proline rich 4)
- ERN2 (endoplasmic reticulum to nucleus signaling 2)
- TRPV1 (transient receptor potential cation channel subfamily V member 1)
- PLEKHA6 (pleckstrin homology domain containing A6)
- NINJ1 (ninjurin 1)
- PLXNA3 (plexin A3)
- ATAT1 (alpha tubulin acetyltransferase 1)
- HOXC5 (homeobox C5)
- LHPP (phospholysine phosphohistidine inorganic pyrophosphate phosphatase)
- NOL12 (nucleolar protein 12)
- PRSS22 (serine protease 22)
- PODXL2 (podocalyxin like 2)
- TSKU (tsukushi, small leucine rich proteoglycan)
- PRAMEF11 (PRAME family member 11)
- PREX2 (phosphatidylinositol-3,4,5-trisphosphate dependent Rac exchange factor 2)
- ECM1 (extracellular matrix protein 1)
- FRS3 (fibroblast growth factor receptor substrate 3)
- CFAP45 (cilia and flagella associated protein 45)
- RPL23AP32 (ribosomal protein L23a pseudogene 32)
- H1-6 (H1.6 linker histone, cluster member)
- GPR3 (G protein-coupled receptor 3)
- LAX1 (lymphocyte transmembrane adaptor 1)
- C1orf35 (chromosome 1 open reading frame 35)
- FUZ (fuzzy planar cell polarity protein)
- SPRYD7 (SPRY domain containing 7)
- SCML2 (Scm polycomb group protein like 2)
- TMEM132A (transmembrane protein 132A)
- H4C5 (H4 clustered histone 5)
- RUNX1-IT1 (RUNX1 intronic transcript 1)
- PLD3 (phospholipase D family member 3)
- AXIN1 (axin 1)
- SUGCT (succinyl-CoA:glutarate-CoA transferase)
- NEAT1 (nuclear paraspeckle assembly transcript 1)
- CCDC71 (coiled-coil domain containing 71)
- TMBIM1 (transmembrane BAX inhibitor motif containing 1)
- GPR21 (G protein-coupled receptor 21)
- SDC3 (syndecan 3)
- FGL1 (fibrinogen like 1)
- HDAC7 (histone deacetylase 7)
- SERPINI1 (serpin family I member 1)
- NABP1 (nucleic acid binding protein 1)
- CEP295 (centrosomal protein 295)
- ZNF358 (zinc finger protein 358)
- OR1G1 (olfactory receptor family 1 subfamily G member 1)
- PCDH17 (protocadherin 17)
- NTF3 (neurotrophin 3)
- LIN37 (lin-37 DREAM MuvB core complex component)
- DNM1 (dynamin 1)
- MYLIP (myosin regulatory light chain interacting protein)
- HIVEP3 (HIVEP zinc finger 3)
- PTK7 (protein tyrosine kinase 7 (inactive))
- INO80D (INO80 complex subunit D)
- PDE12 (phosphodiesterase 12)
- VASH1 (vasohibin 1)
- LIMS2 (LIM zinc finger domain containing 2)
- RHOBTB2 (Rho related BTB domain containing 2)
- MRM1 (mitochondrial rRNA methyltransferase 1)
- HSPA1L (heat shock protein family A (Hsp70) member 1 like)
- BCL9 (BCL9 transcription coactivator)
- IFT70A (intraflagellar transport 70A)
- HOXC4 (homeobox C4)
- ORAI3 (ORAI calcium release-activated calcium modulator 3)
- CSF1R (colony stimulating factor 1 receptor)
- ART1 (ADP-ribosyltransferase 1)
- CNKSR1 (connector enhancer of kinase suppressor of Ras 1)
- FLVCR2 (FLVCR choline and putative heme transporter 2)
- SNPH (syntaphilin)
- CBX4 (chromobox 4)
- NAA80 (N-alpha-acetyltransferase 80, NatH catalytic subunit)
- ELP6 (elongator acetyltransferase complex subunit 6)
- ADTRP (androgen dependent TFPI regulating protein)
- COBL (cordon-bleu WH2 repeat protein)
- DLL3 (delta like canonical Notch ligand 3)
- CLUHP3 (CLUH pseudogene 3)
- PTPRE (protein tyrosine phosphatase receptor type E)
- ISYNA1 (inositol-3-phosphate synthase 1)
- BEND5 (BEN domain containing 5)
- CD82 (CD82 molecule)
- POLR1HASP (POLR1H antisense, pseudogene)
- BRAF (B-Raf proto-oncogene, serine/threonine kinase)
- XRCC3 (X-ray repair cross complementing 3)
- TMC7 (transmembrane channel like 7)
- CES3 (carboxylesterase 3)
- MYO1F (myosin IF)
- EYA4 (EYA transcriptional coactivator and phosphatase 4)
- SOX12 (SRY-box transcription factor 12)
- METTL25B (methyltransferase like 25B)
- SULT4A1 (sulfotransferase family 4A member 1)
- ENTPD5 (ectonucleoside triphosphate diphosphohydrolase 5)
- ITK (IL2 inducible T cell kinase)
- ABHD8 (abhydrolase domain containing 8)
